Organism: Homo sapiens
Source: Harmonizome dataset LINCS L1000 CMAP Chemical Perturbation Consensus Signatures
Set type: small molecule perturbation
Association: gene-small molecule associations by differential expression of gene following small molecule perturbation
Measurement: gene expression by L1000 assay

Increased expression (213):
PIH1D1, TBCE, TPD52L2, RBM34, PLS3, FAM32A, COX6B1, TMEM204, S100A10, C19orf53, PDK1, FAIM, ST3GAL6, PCDH12, TIMP3, ADGRF5, IL1RAPL2, CST1, ELOB, FANCL, DAP, AQP4, COL4A2, NDUFB7, YIF1A,
OBSL1, SSR1, ADM, TEX10, HOPX, NME1, ARL5A, PTOV1, TMEM147, MRPL12, GTPBP10, NDUFB1, ITGA1, ABCD2, SMYD2, TSPAN2, PDCD5, MTSS2, ZFPL1, LRAT, COQ9, SSR3, RFXANK, PTPN14, CDK4,
SPRYD7, NIN, GRHPR, SYDE1, APAF1, COL4A1, DHX32, PPARA, PPM1F, CETP, PRKG1, RGS19, RBMS1, SCAND1, RPL27A, PMM2, NELFE, BAALC, OLAH, POU3F2, TUB, LRP6, KHDRBS2, MYEF2, KRT10,
TEX13A, COX7A2, HDHD5, NOP10, NKX2-1, FGF20, CSN3, PLSCR4, TMEM106B, ANXA1, ZNF512B, SCARF1, NDUFB6, ASB9, ACKR2, GADD45GIP1, UBE2E1, TP53BP2, GNPAT, UBA2, FH, RBBP9, KCNJ8, UBE2J1, RBX1,
FLRT3, NPR3, PCDHGB6, ZNF484, PCDHGA10, SAC3D1, MCFD2, EIF4EBP1, ZNF135, PCBP2, ACOT13, PCBP1, TIMM8B, WDR45B, FOLR1, NPAS3, PURG, TEX41, MGAT4C, COX6A1, FNDC3B, DMAC2, HAND1, RPE65, PFDN1,
RPL8, MRPS34, DAD1, SFTPB, PTK7, SF3B5, ABI2, NDUFAB1, SALL1, OPRPN, MSRB1, MDH1, RPL28, MAPKAP1, PSG4, TMOD2, DDO, ZNF345, ZNF444, NSFL1C, MRPL33, HS3ST3B1, ATP2B4, KRT16, IMPG2,
FCAR, KXD1, TESPA1, ITM2C, CDKN2A, CD1A, LEPROT, PPP3R1, SLIRP, KCNA2, MCF2L2, ANOS1, ATP5ME, NPEPL1, MRPL17, TIMM13, GDNF, CEP70, KBTBD11, TSHR, ELOA2, STAP2, ACP6, ABITRAM, MAP7D3,
SLC22A11, MRPL42, PDE8B, PELO, SEC61G, AKR1A1, PRKCQ, UQCRFS1, CCND2, MPG, CTNNA1, TTC1, GYPC, ADGRE2, GLRX3, CA14, ECI1, PXDN, LRRTM4, UCKL1, TSR3, KRT9, VIM, HOMER3, UBAC1,
MRPS22, GABRR2, TG, BBOX1, MRPL23, ZNF93, GALNT2, MRPL40, FLT1, FHL3, MRPS16, CFL1, SNTB1

Decreased expression (243):
KIF5C, SFMBT1, NKX3-1, BEST1, SLC16A6, KLK2, TBC1D9, FOXA1, SPOP, RNF41, KLK3, FEZ1, ADGRG6, IRAK4, CD19, FAAH, FECH, TFF3, TBX21, MTHFD2, HCK, CCP110, LPGAT1, POMZP3, PRKACB,
DCLRE1C, C2CD5, AOC1, STMN1, ZNF556, TMPRSS2, OBP2A, TIMM22, TCL1A, PLEKHA6, TRIM62, SLC44A4, RNF167, PPP3CA, APOD, SPOCK1, ZHX2, LYPD3, TNFRSF1B, HOXB13, IRF1, TULP4, HEATR6, CNNM4, XPO1,
ZBTB10, MB, SCUBE2, FKBP6, POLR2B, R3HDM2, FOLH1B, MAP2K3, FARP2, KLRD1, CHSY1, GCK, NDUFB2-AS1, PTGDS, PLCL2, SERTAD3, TTLL3, PCDHGA9, H3-3B, BMP5, ACKR1, BLMH, IL1R1, PABPC3, SMS,
TMEM50A, COLEC12, FBLN1, ADCY1, PTPN18, MSMB, GNAZ, AGO4, CIRBP, MED9, FMNL1, B4GALT5, SPAG1, KIR3DL1, B3GALT4, NBL1, SRPK2, LILRB2, PHTF2, MARCO, KLK11, FGR, TGFB3, CDK19, GNB5,
PTDSS1, MUC3A, MICB, DES, TRAFD1, NSF, PRKCB, KLRK1, CRLF3, OSR2, SLA, CFD, FYCO1, LRCH1, MKRN1, HSPA1L, CRISPLD2, KIF21B, CREM, PCYOX1L, ALDH1A3, IL6, PYHIN1, JAG2, CKAP2,
CNOT4, TRIM33, TERF1, SMPD3, SV2B, CADM3, BCL7A, TRAPPC2, STRADA, PDS5B, LRRC49, NAAA, ELF4, SEC24B, TAOK1, MTMR9, PPP1CC, ACP3, LRIG1, DEDD, TBK1, SKI, BECN1, NOS1AP, SAYSD1,
SLC17A7, FBXO2, GNLY, PPFIA2, NFYC, ZFYVE16, ZCCHC14, VPS13B, ARHGAP4, DMTN, RUNDC3A, SRR, CTC1, ZNF764, CDK8, RLN2, CBFA2T2, ATF5, CTSW, PRDM2, TTC19, GSTM3, KLRF1, SETD2, CCDC88A,
TMEM127, PRKAR2B, CTF1, TRAPPC10, USP12P1, USP46, RPIA, RPA1, SHB, C11orf21, PPP1R17, AKAP10, ZNF451, TGFBR3, PIK3CD, NUP58, SPAG4, KLHL41, H2BC13, FES, CPQ, XCL1, EFHD2, USP22, PCDH9,
COL16A1, BACH2, NCOA1, PSPC1, ITGB2, YWHAZ, PAX5, NACAD, APPBP2, WFDC1, OR3A3, SPON2, FZD5, CEACAM3, AKR7A3, CAMK1D, MYBPC1, NPTXR, DVL2, OLFM1, BAZ2B, TMX4, MPC2, SLC25A28, TTN,
ATOSB, GDAP1L1, ULK2, CHCHD7, ODC1, CYFIP2, PLA2G2A, ANKRD36, MAP3K8, MAP2K7, HADHA, VPREB3, SERINC5, MYH11, MAGEA12, SEPHS2, CGB3, ADGRG2

Gene list: BRD-K27885839
